Organism: Homo sapiens
Source: Harmonizome dataset LINCS L1000 CMAP Signatures of Differentially Expressed Genes for Small Molecules
Set type: small molecule perturbation
Association: gene-small molecule associations by differential expression of gene following small molecule perturbation
Measurement: gene expression by L1000 assay

Increased expression (141):
AKAP13, MT1H, CD44, DKK3, TMEM158, PPP1R15A, EXPH5, H2BC5, BTG2, ID4, COL11A1, ST18, EDNRA, XIST, ZFPM2, CD52, MAFF, IGFBP7, GADD45B, ZSCAN18, SNAI2, ARMCX1, LYST, GADD45A, PIK3CA,
IER3, BTG3, DUSP1, CPE, PYCARD, IER5, RCBTB2, PLEKHM1, AEBP1, STC1, FKBP4, ASPN, ENO2, JUN, MT1E, S100A9, EMP1, MT1F, TFPI2, CD9, WLS, SGK1, IPO13, SOX17, IRF1,
NEAT1, RGS5, HBP1, SHB, GABRP, PTGER4, HSPA6, SFRP4, H2BC8, BCL6, CLDN8, LPAR6, FBXL12, TPSAB1, FOSL1, RGCC, H1-2, RFTN1, GUSBP3, GRB7, IGFBP5, PLAU, PELI1, VTCN1, LRRC17,
CHI3L1, CLEC2B, SAT1, ARID4B, SCGB2A1, S100A8, EIF5A, FMOD, CDC42EP3, BEX4, ARL4C, SCG5, DENND1B, CADM1, MEIS2, SLC27A3, CD93, CA2, DDIT3, H2BC21, AREG, RGS16, TRIM2, CCNL1, JUND,
G0S2, EGFL6, COL1A1, MT1X, MT1G, ZFP36, HES1, FGFR2, NXF1, CYP4B1, INHBA, 1060P11.3, ADM, MT1HL1, MTSS1, SFRP1, BGN, CRABP2, MZB1, HLA-DQA1, CRABP1, EPAS1, ATF3, TPSB2, GAS6,
EGR1, GSDMB, DUSP6, SCGB1D2, ADA2, CA4, IGHM, MECOM, VEGFA, SCD5, ZNF91, P3H2, TRIB1, PHLDA2, CLCA4, F2RL1

Decreased expression (126):
- LYPLA1 (lysophospholipase 1)
- TFPI (tissue factor pathway inhibitor)
- NME4 (NME/NM23 nucleoside diphosphate kinase 4)
- CD59 (CD59 molecule (CD59 blood group))
- CALU (calumenin)
- FOLR1 (folate receptor alpha)
- TSPAN3 (tetraspanin 3)
- CCNA2 (cyclin A2)
- HSPA8 (heat shock protein family A (Hsp70) member 8)
- TSPAN8 (tetraspanin 8)
- PRCP (prolylcarboxypeptidase)
- HAUS4 (HAUS augmin like complex subunit 4)
- LIPA (lipase A, lysosomal acid type)
- SLC39A6 (solute carrier family 39 member 6)
- TESC (tescalcin)
- GLB1 (galactosidase beta 1)
- ARL6IP5 (ARF like GTPase 6 interacting protein 5)
- JPT1 (Jupiter microtubule associated homolog 1)
- ADI1 (acireductone dioxygenase 1)
- PEBP1 (phosphatidylethanolamine binding protein 1)
- CAPZA2 (capping actin protein of muscle Z-line subunit alpha 2)
- BIRC5 (baculoviral IAP repeat containing 5)
- ALCAM (activated leukocyte cell adhesion molecule)
- PTP4A2 (protein tyrosine phosphatase 4A2)
- RBM3 (RNA binding motif protein 3)
- PLK1 (polo like kinase 1)
- SPP1 (secreted phosphoprotein 1)
- DCK (deoxycytidine kinase)
- SLC27A2 (solute carrier family 27 member 2)
- CTSC (cathepsin C)
- TCN1 (transcobalamin 1)
- CLU (clusterin)
- HOXC6 (homeobox C6)
- SLC7A11 (solute carrier family 7 member 11)
- CCL19 (C-C motif chemokine ligand 19)
- CDC25A (cell division cycle 25A)
- CHPT1 (choline phosphotransferase 1)
- DDX3Y (DEAD-box helicase 3 Y-linked)
- SEPTIN9 (septin 9)
- ALDH1A1 (aldehyde dehydrogenase 1 family member A1)
- ALDOA (aldolase, fructose-bisphosphate A)
- PRDX1 (peroxiredoxin 1)
- HDAC1 (histone deacetylase 1)
- LANCL1 (LanC like glutathione S-transferase 1)
- NPC2 (NPC intracellular cholesterol transporter 2)
- IGFBP4 (insulin like growth factor binding protein 4)
- RCN2 (reticulocalbin 2)
- MXRA7 (matrix remodeling associated 7)
- ICMT (isoprenylcysteine carboxyl methyltransferase)
- TSPAN6 (tetraspanin 6)
- GDE1 (glycerophosphodiester phosphodiesterase 1)
- KDELR2 (KDEL endoplasmic reticulum protein retention receptor 2)
- ARL6IP1 (ARL6 interacting reticulophagy regulator 1)
- DNAJC12 (DnaJ heat shock protein family (Hsp40) member C12)
- MLEC (malectin)
- CPS1 (carbamoyl-phosphate synthase 1)
- SSR1 (signal sequence receptor subunit 1)
- ECI2 (enoyl-CoA delta isomerase 2)
- DHRS2 (dehydrogenase/reductase 2)
- BUD23 (BUD23 rRNA methyltransferase and ribosome maturation factor)
- DAG1 (dystroglycan 1)
- SLC25A15 (solute carrier family 25 member 15)
- AKR1C1 (aldo-keto reductase family 1 member C1)
- TOP2A (DNA topoisomerase II alpha)
- SRC (SRC proto-oncogene, non-receptor tyrosine kinase)
- BZW1 (basic leucine zipper and W2 domains 1)
- RPS11 (ribosomal protein S11)
- CDH2 (cadherin 2)
- LAMC1 (laminin subunit gamma 1)
- EIF1AY (eukaryotic translation initiation factor 1A Y-linked)
- KIF5B (kinesin family member 5B)
- SNX11 (sorting nexin 11)
- SERPINE2 (serpin family E member 2)
- AKAP7 (A-kinase anchoring protein 7)
- SYNGR2 (synaptogyrin 2)
- JPT2 (Jupiter microtubule associated homolog 2)
- BLMH (bleomycin hydrolase)
- ALDH18A1 (aldehyde dehydrogenase 18 family member A1)
- TNFRSF10B (TNF receptor superfamily member 10b)
- SFN (stratifin)
- LBR (lamin B receptor)
- TMED3 (transmembrane p24 trafficking protein 3)
- PBK (PDZ binding kinase)
- SORD (sorbitol dehydrogenase)
- BST2 (bone marrow stromal cell antigen 2)
- CCT4 (chaperonin containing TCP1 subunit 4)
- GPX3 (glutathione peroxidase 3)
- AKR1C3 (aldo-keto reductase family 1 member C3)
- STEAP1 (STEAP family member 1)
- IGFBP1 (insulin like growth factor binding protein 1)
- B3GNT1
- CTSH (cathepsin H)
- GTF2H5 (general transcription factor IIH subunit 5)
- AKR1C2 (aldo-keto reductase family 1 member C2)
- DLGAP5 (DLG associated protein 5)
- CPVL (carboxypeptidase vitellogenic like)
- ME1 (malic enzyme 1)
- CMTM6 (CKLF like MARVEL transmembrane domain containing 6)
- MET (MET proto-oncogene, receptor tyrosine kinase)
- RBBP4 (RB binding protein 4, chromatin remodeling factor)
- CNOT7 (CCR4-NOT transcription complex subunit 7)
- DKK1 (dickkopf Wnt signaling pathway inhibitor 1)
- FDXR (ferredoxin reductase)
- SET (SET nuclear proto-oncogene)
- EIF4B (eukaryotic translation initiation factor 4B)
- CCNG1 (cyclin G1)
- NQO1 (NAD(P)H quinone dehydrogenase 1)
- GMDS (GDP-mannose 4,6-dehydratase)
- COX11 (cytochrome c oxidase copper chaperone COX11)
- YWHAB (tyrosine 3-monooxygenase/tryptophan 5-monooxygenase activation protein beta)
- MARCKSL1 (MARCKS like 1)
- MDH1 (malate dehydrogenase 1)
- TUBB (tubulin beta class I)
- KDM5D (lysine demethylase 5D)
- STOM (stomatin)
- SRSF9 (serine and arginine rich splicing factor 9)
- RPN2 (ribophorin II)
- IMPDH2 (inosine monophosphate dehydrogenase 2)
- KDELR3 (KDEL endoplasmic reticulum protein retention receptor 3)
- TLR4 (toll like receptor 4)
- CDC123 (cell division cycle 123)
- TMX1 (thioredoxin related transmembrane protein 1)
- NPY (neuropeptide Y)
- PROS1 (protein S)
- CDC25B (cell division cycle 25B)
- CDK1 (cyclin dependent kinase 1)

Set: BRD-K04853698_-666_HEPG2_6.0_h_10.0_um
